Organism: Homo sapiens
Source: BioGRID ORCS
Library: Avana (CRISPRn, knockout, Cas9)
Format: Pool, negative selection
Genes scored: 17670
Analysis: CERES
Hit criterion: Score.2 (FDR) < 0.05
Study: Meyers RM (2017), PMID 29083409

Hits (1859):
SNRNP200, EIF2S1, PAFAH1B1, POLR2L, CCT3, TBC1D3C, POLR3A, PSMA1, GINS2, EEF2, TOP2A, LRR1, PSMA3, SNRPD1, PSMA6, CDC123, CDC16, SNRPF, YARS1, RPL23, PSMD14, PRPF19, RPS20, KPNB1, HNRNPK,
TARS1, PSMB3, MED8, PCNA, CDK1, XAB2, INTS11, SNRPB, TUBB, RACK1, SPC24, SS18L2, LSM2, POLR2A, PRPF31, KIF11, CCT4, ETF1, GINS1, LYRM4, WDR43, DYNLRB1, ARL2, RPL37, RAN,
RPL10A, VCP, RRM2, POLR3B, RPL8, ALG11, UTP15, CHMP2A, SYS1, SARS1, NIP7, MAK16, CDK7, XRCC6, PHF5A, FAU, POLR1C, SNRPD2, RFC3, COPA, MED11, PSMA7, POLD3, UTP4, PLK1,
ESPL1, ANKLE2, PCBP2, DBR1, SBDS, COPB2, ISCU, POLR2E, SF3A1, RPL12, POP5, RPS29, TRMT112, DHX37, TXNL4A, ATP6V0C, CDC20, PRPF8, SNAPC1, VPS25, WEE1, SF3B4, TRNT1, NAA50, SNRPA1,
CDC23, RUVBL1, RUVBL2, ATP6V1B2, RBM22, RPL11, PFDN2, DYNC1H1, NEDD1, NCBP2, PSMD7, CHAF1B, SRSF2, CDC5L, PUF60, PSMD6, POLR3K, COPG1, ANAPC11, RPL14, EIF4A1, RSL24D1, DDX49, BIRC5, DPAGT1,
PDRG1, PELP1, RPS9, RPS16, PSMB5, XPO1, DUT, PSMD4, ATP6V1F, PPWD1, TIMELESS, PSMG4, POLR2I, GGPS1, PWP2, RPL9, NEDD8, RPA1, RPL4, SMU1, CTCF, RPL18, SRSF7, AARS1, TRAPPC3,
THAP1, PSMB4, RRP12, EIF2B3, TUBGCP2, SF3B3, NUDT21, MCM5, GPN1, MMS22L, RPS6, HAUS5, CIAO3, CHAF1A, MTOR, DHX8, NFS1, ZMAT2, CIAO1, RCC1, DDX55, RNGTT, DCTN5, UBTF, SEC61A1,
PRC1, RABGGTB, BUB3, SPOUT1, ACTL6A, FARSB, LUC7L3, CDC7, RPL7, RRM1, NCAPD3, U2AF2, SRP54, EIF3CL, AURKB, MCM7, SNRNP25, ATP6V1A, SAE1, SDE2, POLR2J, NELFB, DHDDS, SF1, POLR2C,
CDC27, WDR18, COPB1, BUD31, HDAC3, SMC2, PSMA5, TXN, RFC2, NARS1, MASTL, POLR2B, TRAPPC1, POLE2, CDC45, SNRPE, CENPN, PDCD2, SF3A2, EIF3A, PSMA4, RSL1D1, ARMC7, RPL24, TUT1,
CHEK1, CENPW, RPS15A, HSPA9, EIF5, INTS3, DONSON, RACGAP1, NUF2, RPAP1, PPP1R12A, TINF2, CDIPT, RBM25, MCM4, BUD23, POLR3H, CKAP5, POLE, ATP2A2, SMC3, RPS11, BYSL, GTPBP4, WDR12,
WDR55, LTO1, PSMA2, DDX56, MED26, UBR4, RPL5, HNRNPH1, PRELID1, RNPC3, TSR1, CDC42, CCND1, LONP1, NOC4L, RPS13, RPL3, GUK1, CLNS1A, SGO1, ZNHIT2, DTL, CHMP4B, DDX41, NUP85,
UBL5, TIMM10, SRSF10, NOC3L, CHD4, RPS19, CHMP6, CNOT3, RPL18A, VARS1, POLR2G, OSGEP, RABGGTA, CCT2, AURKA, DYNC1I2, UBE2I, DAD1, LSM3, ALDOA, NCAPH2, SNW1, NDC80, RPS17, GPN2,
RPS3, WDHD1, RAD21, FNTB, WDR77, ECT2, IARS1, GPN3, COPS3, NUP133, RPS8, RPL27, SRSF11, RPL32, CDCA8, MCM2, SNAPC5, ECD, SFPQ, DDX54, PRPF6, NOL10, NOP58, NOP16, BORA,
DDB1, ABCE1, TUBG1, PSMD13, MTBP, GRB2, DTYMK, WDR82, SEC13, SRSF3, PAK1IP1, RPP40, ALG2, EIF3I, ZPR1, SRBD1, SAP18, SOD1, PSMB6, ATP1A1, SNU13, NUP93, USP5, NOP9, RPLP0,
RAE1, PFDN6, SKA3, WDR75, TBC1D3H, GTF2E1, CPSF1, HARS1, HAUS1, USP36, TBCB, RPL38, NCAPG, SCAP, MED30, RMP64, CAPZB, COPS5, RPP21, RPL7A, SF3B5, POLD1, ELP3, TLN1, UFM1,
PPP2R1A, GTF2B, CCNA2, SNAPC2, FBL, NOP56, POLR1A, MTREX, YJU2, THOC7, ATP6V0B, DHX33, ILF3, SNF8, CDC37, ISY1, AIRIM, DDX47, PABPN1, ATP6V1G1, PRMT1, NMD3, RPL26, ELL, INTS9,
TRAPPC11, CHMP5, SUPT16H, RPAIN, FCF1, RPS25, SSRP1, EXOSC8, NOB1, U2AF1, HEATR1, POLR2D, UBE2N, RPN1, LSM7, DHPS, MYC, ACTR1A, TTC27, RPL27A, MSTO1, KARS1, NVL, NOP10, PRPF38B,
SBNO1, NUS1, TCP1, BRF2, IK, GEMIN5, NCAPG2, PSMD3, RPS18, WDR5, EXOSC2, SNRPG, CDC6, TAF5, POLR1B, IMP3, EIF3M, HSPE1, SMG1, RPS28, ARIH1, BCL2L1, EIF3E, EAF1, SNRNP35,
CARS1, TAF1C, EIF3D, PRPF38A, UTP20, MAD2L2, SLC39A7, CDK9, RPL37A, CFAP298, COPS6, CWC22, NSF, RBBP5, WBP11, ANAPC2, COPE, DMAP1, RPS24, YPEL5, COPS8, GTF3A, PDCD11, EIF5A, PSMB2,
SNRNP70, URB1, TANGO6, ORC6, PRIM1, EIF3B, PAM16, TICRR, SRRM1, EPRS1, CCAR1, ELP6, CDCA5, HSPA5, DHX15, ZBTB11, PRELID3B, CRNKL1, PPP1R2, HNRNPC, EIF3G, USPL1, COPZ1, PDAP1, RPL36,
NOL9, ELP5, POLR3F, RPS14, CSE1L, DCTN2, CENPK, SAP30BP, PPP1R8, ZMAT5, RPA3, MARS1, PPAN, TPX2, TTI1, TOPBP1, ERH, NUP43, BMS1, RNMT, DNAJC17, RFT1, SCFD1, IARS2, RPL13,
VPS28, METTL16, SNRPC, RPLP2, ALG1, GSPT1, SNAPC3, NACA, CSNK2B, TONSL, HAUS4, NCBP1, SNRNP27, SUPT6H, RPL31, UBA5, ICE2, PKMYT1, TAF6, RPS27A, CRCP, CTDP1, RANGAP1, SF3B1, UBE2M,
TOMM22, MED1, RPL19, RPTOR, WDR74, SPC25, PSMD11, HYOU1, USP7, KAT8, LSM6, SMARCB1, NLE1, ANAPC1, FOXD4, DDX11, PPP1R11, MMS19, PGD, POLR2F, ELOB, PMPCA, TNPO3, TUBGCP4, RBM8A,
METTL14, PSMC5, AFG2B, FMC1-LUC7L2, MDN1, MED22, EFL1, NUDC, SLC7A6OS, NRBP1, PSMC3, GNL2, HAUS6, ZNF207, GEMIN6, WNK1, RPS15, CRKL, CHMP3, PMF1, RPS2, CPSF2, RNF8, NAE1, WARS1,
CMTR1, SMC4, MIS18BP1, PCBP1, NOP2, RAD51, CDK2, IFITM3, GAPDH, BRIX1, ALG14, MIS18A, DNAAF10, ANAPC4, CIAO2B, XRN2, IMP4, PFDN1, EIF2B2, PSMC6, FERMT2, ARCN1, SRSF1, MCM6, UQCRH,
PREB, NPLOC4, NRDE2, SEH1L, KANSL3, SACM1L, KIN, MED17, DDX10, NUTF2, PKM, UTP18, ZNF559, PPP1R10, H3C15, KRABD5, SSU72, TRAPPC5, CPSF4, MEPCE, CACTIN, GTF2H4, URI1, RPS12, ANAPC15,
EXOSC4, CUL1, RPL35, GTF2A2, SRP14, ZNF492, EIF1AD, PES1, NHLRC2, CCT8, FEN1, RBM19, EXOSC6, NIFK, PPP1R7, CCNH, SNUPN, MPHOSPH10, CLTC, SPCS3, CDT1, NOL6, PTPN23, TOP3A, TRAPPC4,
TMED7, CHCHD4, TARDBP, RPP30, PABPC1, RAD51D, BUB1B, ZNHIT3, CSTF1, SUPT5H, MED4, RBM39, SMG6, FBXO5, SHQ1, RRN3, CNIH4, GINS4, AQP7, YARS2, CCT5, PRMT5, SART3, THOC5, NUP62,
VRK1, DPH3, SKP2, TOMM40, NPM1, SEM1, PELO, RRS1, TUBGCP5, NAT10, WDR3, VIRMA, RFC5, PAF1, DDX23, KRI1, TAMM41, GARS1, GALP, HIRA, EXOSC5, TRAIP, CPSF3, MFAP1, ZNF830,
CENATAC, MCMBP, GBF1, KCMF1, AK6, BANF1, VPS13D, SENP6, CLP1, TTC4, CTDNEP1, PSMB7, NSA2, SYMPK, EXOSC10, RPP14, PHB1, RPS5, POLR1H, MRPL57, SON, POLR2K, PFDN5, COPS4, XPO5,
RAC1, NSMCE3, RIOK2, INCENP, TSG101, HNRNPL, YRDC, POLA2, RIOK1, UBA2, ANAPC13, USP8, TRAPPC8, RPS21, DCTN6, TRIAP1, DDX42, RPSA, PPA1, TBCA, SLU7, NDOR1, INTS1, PI4KA, TXNRD1,
AQR, TSEN54, EIF4B, YBX1, EBNA1BP2, NAPA, CPSF6, RPL17, WDR7, PSMD1, RTF2, CHERP, UPF1, TMED2, HSPD1, KRR1, DARS1, QARS1, EXOSC7, CENPP, HINFP, RPF2, TPR, DBF4, MVK,
SMN2, COPS2, TUBA1C, EIF4E, GTF2E2, ELP1, BRD4, AGAP5, SETD1A, UBE2L3, GRWD1, EEF1A1, PDCD6IP, PPIL4, TUBGCP3, SUPV3L1, NAA20, UFD1, LETM1, NUP155, VMA12, ZC3H8, PPP4C, TAF2, RPL36AL,
POLR1E, RPLP1, AHCTF1, ANKRD20A2P, IPO7, EIF3H, UPF2, KIF23, PRPF4, CCT6A, RBBP4, PTK2, SASS6, INTS7, CHMP7, TBCC, RBM14, SF3B6, RPS3A, SNRPD3, TRRAP, ITGAV, DDX51, YEATS4, RPA2,
NOLC1, TERF2, DHFR, RPS23, SEC61G, SRP72, RBBP8, PPARGC1B, THAP11, PSMC1, ANAPC5, SPRTN, NCAPD2, PIK3C3, PTPN11, INTS4, RBM17, HAUS3, BDP1, EIF3F, EIF4A3, ABCF1, TOE1, NDC1, EXOSC1,
RBM48, KTI12, ST20-MTHFS, IPO11, GPS1, NOP14, CNEP1R1, STX18, SNRPB2, ESS2, NSMCE1, NUBP1, KIF18A, EWSR1, CSTF3, FAM25G, GNB1L, RPAP2, MNAT1, ERCC2, KIF2C, BOP1, LARS1, MAT2A, BCAR1,
AGAP6, RPL15, NELFA, ILF2, IPO13, CTNNBL1, SRP19, MRTO4, NAA15, MIS12, ZCRB1, POLD2, ITGB5, RPS7, MED9, CHORDC1, GOSR2, CIAPIN1, GINS3, RPL34, THOC1, SYF2, SF3A3, RRP7A, GGTLC2,
RRP1, EIF2B1, MAD2L1, MAU2, RGPD6, OSTC, TSPYL5, ACTR10, LSM4, UTP3, TMA16, GRPEL1, EFTUD2, MED6, TPT1, UBE2D3, TERF1, TIMM23, RPP38, TAF7, PSMB1, RPAP3, TSEN2, EP400, ATP6V1E1,
TBCD, ESF1, THOC3, DIS3, MED18, GMPPB, SFSWAP, ARF4, PGAM1, CDC73, RTCB, TTK, AFG3L2, NAA25, GEMIN4, SPCS2, PYROXD1, PCID2, UBA3, ZBTB35, MCM3AP, DDX21, METTL3, RNPS1, POLR1F,
ARGLU1, AFG2A, PPIE, PCF11, FARSA, FDXR, RPL23A, OR4F4, NOL7, GNL3, HMGCR, NMT1, RPS27, SF3B2, JAZF1, KAT5, EEF1G, PSME1, CRLS1, CCDC86, RPE, TIPARP, LSM8, BANP, EXOSC3,
VEZT, H2BC11, TIPIN, POLR2H, SIN3A, CENPT, NFYB, ATP6V1C1, SMC6, PTBP1, RBMXL1, NUP54, CCNK, CEBPZ, DCLRE1B, PTPMT1, RPL41, PPP2CA, PSMG3, SEPSECS, PNN, TBL3, DR1, PSTK, VMA22,
PMPCB, OR5K2, GTF2H1, UTP23, RCL1, RNF4, UBAP1, DOCK7, PHB2, ATR, RBM28, CCDC174, PAXBP1, HGS, PLA2G10, TUBGCP6, NUP205, NOL12, SMG5, SPDYE1, UTP11, UBE2C, LINC03124, TOP1, NRF1,
VPS36, C19orf53, PLRG1, ACTR2, STX5, INTS14, DDX27, HNRNPU, PSMG2, NUP88, NUP107, REV3L, METAP2, TFIP11, SRFBP1, SART1, C3orf38, POGZ, UFL1, NUP214, PHAX, DDX18, MRPS21, DCTN3, RBBP6,
POLR3E, ARID2, OTOP1, POP1, PSMD12, SETDB2, STAMBP, TAF10, NFYC, YJU2B, TIMM44, AKIRIN2, STRAP, SKP1, MBTPS1, NUCLEOLIN, TYMS, CEP131, TP53RK, CCDC6, CDK4, TIMM13, PSMG1, ROMO1, DNAJC9,
GFER, HNRNPM, MLST8, PIK3R4, TXNL4B, GJA3, POTEG, PRKRA, XRCC5, BRF1, RRP15, DDX20, LENG8, ELMO2, NUP98, ACTR8, DDX24, MVD, PGS1, BCLAF1, POLR3D, LCE1C, KRT10, HECTD1, RICTOR,
WDR70, SUMO2, POP4, COX17, NSMCE2, SNAPC4, MYH9, NOP53, MED7, MRPL21, RARS1, TOMM20, GMNN, PCYT1A, NBPF3, TELO2, HYPK, ACTR6, HMGN2, TAF8, SLC35B1, ORC4, PNPT1, TTI2, PTPA,
C1D, DNAJC8, PYM1, JUN, PFN1, TFDP1, RPL7L1, RUMY2, DNM2, SRP9, RPS19BP1, MED20, NUBP2, MCM3, DNAJA3, KRTAP4-2, PWP1, EIF4G2, ORC1, EXOSC9, EIF6, URM1, PRRC2A, TNNT2, NHP2,
PPIL2, MED21, NXF1, TRMT5, SRF, DHX36, COG3, PRDX1, PRPF3, INTS5, U2SURP, ORC3, WBP1L, TSEN34, CYCS, CTU2, ARF6, FARS2, WDR26, MOCS3, NUP160, RBAK-RBAKDN, SPDL1, TTC1, VHL,
ANAPC10, ATP2B1, PNKP, SDAD1, RNASEH2C, HMGCS1, 729574, ELAC2, YAE1, SUGT1, MZT1, HAUS8, VMP1, HSCB, TBCE, HSD17B12, FNBP4, DDX6, OR2T3, PPRC1, ZFP69B, TGS1, MRPL33, SRCAP, RPL30,
EEF1B2, SRP68, COASY, TICAM2, NOL11, DENR, CTR9, CDC25B, FBXO42, SNRNP48, CINP, CDC40, SMNDC1, GTF3C4, ZNHIT6, TBL1XR1, NOL8, MRPL53, RSRC2, PSD4, C9orf78, NELFCD, ACIN1, ATP6V1D, BAP1,
PRPF40A, XRCC3, RAD51C, SUGP1, PLK4, CRIPTO, HSPE1-MOB4, NOTCH2NLA, GPHRA, NCAPH, EIF2B4, PSMC4, GTF2A1, MRPL43, NOPCHAP1, GTF3C6, RCC1L, GET3, LSM11, THAP12, VPS41, POT1, INTS8, ISG20L2, LSG1,
KLHL11, PRDM10, NCKAP1, RPF1, SP3, TAF1B, YEATS2, RTRAF, ERCC3, ZC3H18, CDK6, SDHD, AARS2, RNASEH2A, CTAGE1, CFDP1, PBRM1, RBM33, AATF, USP39, EIF2S2, LSM12, TEAD1, NDUFAB1, TUBB8,
THG1L, CSDE1, CSNK1A1, MYBBP1A, H2BC13, GOLGA8K, RANBP2, BARD1, NFKBIE, VPS51, USP37, AAMP, UTP25, ODR4, CENPA, ESPN, CDK11A, DSN1, CNOT2, INS, NBAS, RMI1, GTF3C3, GTF3C1, UBA52,
NDUFS5, MRPL10, ATF4, NDUFAF3, ATRIP, RAD9A, LSM5, ADSL, EXOC3, CHTF8, HAMP, SKIC8, IFT70A, ORC5, TARS2, RPL6, AHCY, PDPK1, GSTT2B, PPA2, SMARCE1, TUBA1B, H2BC14, ZSCAN20, DDX59,
BRD2, HLA-C, CLCC1, CCDC59, NUP58, GFM1, CPD, MYO1H, EEF2KMT, LTV1, UBALD1, BNIP1, GET1, GTF2F2, CLSPN, CIT, ANKS6, CEP192, SGO2, EXOC5, ZNF253, POLR1G, PRKRIP1, MRPL45, NSMCE4A,
TM2D1, CACNB3, PSMC2, PARN, IFITM2, PPIH, MARS2, GTF2I, INTS6, BRCA2, DDX19A, RTEL1, LRRC37A3, BUB1, MAP2K7, TIMM9, PDE4DIP, EFR3A, NOC2L, PPM1E, CNN2, TBC1D28, PPP1CB, CNOT1, UBC,
SURF6, FAF2, DDOST, HMGB1, DHX16, NKAPD1, SIGLEC14, CHCHD1, ARFRP1, SPATA31A6, PPIL1, TMEM258, OR1E2, POLR3C, VCL, PPP2R2A, E4F1, SNRNP40, PPIA, VPS18, SRRT, CRK, IYD, CCDC144NL, ZNG1C,
MRE11, FRG2, RFC4, ETFB, NPAT, DPPA5, ZNG1B, MAGOH, ALG1L1P, PSMD2, NUDCD2, MTRNR2L1, FIP1L1, ZNF763, MRGBP, ICE1, FAM86B1, EIF5AL1, WSCD2, VPS72, AHCYL1, EPOP, EPN3, NDUFB4, MTPAP,
DAXX, MSL1, SLC25A10, OR1D2, PPP4R2, SMUG1, GSDMA, DPY19L2, JUNB, TUBA1A, EDAR, ZNF593, BBLN, DHX9, RRP9, AIP, GPAT2, ZNF284, GEMIN7, DDX19B, MRPS27, RNF20, RNF14, SDC1, USH1G,
GTF3C2, EIF1, SYT1, ZFR, SPAG5, ARF1, NPEPPS, MRPL4, TSFM, DICER1, NSUN4, NR2C2AP, CFAP20, SNIP1, GPX4, POP7, COX7C, DDN, LSM10, OGFOD1, OR4S1, PKN2, CENPO, ZNF254, DDX5,
SETD2, PRAMEF6, TRA2B, CEP85, EIF2B5, ACHE, MRPL14, TSC22D2, NUP153, FOSL1, YY1, SMURF2, XRN1, CBX1, CNOT9, CENPE, INTS2, CHGA, MAD2L1BP, MRPS23, RNF41, ARGFX, ADAT2, EIF4E2, BRK1,
RFFL, LIMS1, SLC39A5, OR2M3, TEX10, PI4KB, ASNS, CRACD, ZFP90, SRPRB, SDHC, OR7G2, RAB6A, EEFSEC, DNTTIP2, DOHH, ACTR3, COG2, MRPL27, OR1J1, URB2, WWTR1, PNRC2, WDR36, H3C13,
ZNF676, PPY, ACTR1B, CS, TPI1, BCAS2, STIMATE-MUSTN1, FAM133B, ATP5MF, DPPA2, HMGA1, RTTN, TM2D2, ABT1, PPP6C, BUD13, AAAS, TVP23C, CENPU, RARS2, CLDND1, SP2, GLMN, WDR46, ENO1,
TIMM29, NDE1, CYFIP1, GABPA, ALYREF, MET, DLG1, GTF2F1, EIF1B, DHFR2, HAPSTR1, DIMT1, ZFP36L1, HSD3B1, STN1, KLC2, WDTC1, CDAN1, IPO9, KCNC4, RBM42, RPN2, CWF19L2, DCTN4, BTAF1,
HJURP, GCN1, CUL2, TOR2A, KDM2A, YKT6, KANSL2, KRTAP9-4, ACTB, BCCIP, RPL29, CEP55, VPS37A, GTF2H2C, EDC4, GGNBP2, FRG2C, CENPH, GTF2H3, CFLAR, PIP5K1A, LTBP3, TEDC1, PNO1, HS6ST1,
FDPS, BPTF, ZNF574, KRTAP10-9, PFDN4, SCAF4, BAZ1B, RNF5, CHMP1A, RNASEH2B, KMT2D, LCMT1, CXXC1, NCOA4, SOS1, COA7, HCRTR1, VPS33A, FOXM1, POLRMT, TAF1D, NUP35, FAM32A, WDR24, EGLN2,
RSAD1, C19orf25, STON1-GTF2A1L, SMARCA4, C12orf56, CMPK1, RPL28, UQCRC2, TPRKB, PTCD3, ZBTB7A, EIF3L, H3-3B, ATXN10, MRPL49, ILK, CEP68, MICB, H2BC6, CFD, SRRM2, KIF14, ZNF816-ZNF321P, PDCD6, UBE2H,
MRPL2, EPHA3, DLG5, TADA2A, ZNF468, PRP4K, TMSB10, CKAP2, PSMD8, ELP2, DSCR4, ANLN, NR0B2, PUM1, SMC5, ZFC3H1, RBX1, PRR5-ARHGAP8, FLII, HOXD13, SPDYE2, MRPL12, TAF1A, LARS2, SRSF6,
GLE1, AP2M1, MRPS6, ESCO2, TRIO, SLC35G6, SLC9B1, EXOC1, POU5F1B, PXN, GTF3C5, UTP6, NPIPA5, LYRM2, METTL1, TFAM, MRPL41, ZNG1E, DCTN1, GAR1, MYADM, STAT5A, NUDT4, TNFAIP2, NPM3,
H2BC4, BRCA1, CDRT15P3, MANF, MST1, CD2BP2, MRPL35, ITGB7, KDM8, SLX9, POLQ, NASP, INTS15, RTF1, ARPC4, H3C3, FTSJ3, INTS12, NPIPA1, SCD, UBXN4, RINT1, COX5A, QKI, CCDC78,
RBM27, TCOF1, NBEAL1, TRMT10C, MRPS5, MRPL38, KIF20A, DDX39B, TM2D3, RHEB, OR10C1, CWC25, TNPO1, LRRC37B, NOS1AP, PHF13, LMNA, TMA7, SRPRA, ZBTB39, MED29, IL1R1, LST1, TKT, KANSL1,
WDR4, TUBA4A, MRPS22, CAMLG, NELFE, BTBD9, ZC3H11A, MRPL28, NUCB1, COQ7, JOSD1, SEC62, AP2S1, TEPSIN, RAB10, SLC4A5, SDHAF2, EXTL2, IL17D, HOXC10, OR11H1, COX6C, PER2, STRIP1, PPAN-P2RY11,
FXN, FOXD4L6, CLASRP, GAB1, UXS1, DDA1, RPL22L1, RAP1A, SEC16A, COPS9, EIF4G1, DERL2, RGPD4, IDI2, NAPG, ACACA, ARMH3, UFC1, GPR61, TRNAU1AP, PPME1, CYS1, ATP5PB, ATL2, YAP1,
AKR7A3, MTRNR2L8, TPTE, SGPP1, DNAJC11, DLK2, RIC1, CSH2, OLFML3, NAF1, NPHS1, CSF2, MYB, PRPF18, HOMER3, BTF3L4, WDR83, BAG2, SARNP, VENTX, LRWD1, UROD, MINDY2, CDC26, SMAGP,
OR7A17, JMJD6, SPTLC1, WDR73, ZNF33B, CBLL1, MRPS12, TTF2, PDS5B

Screen: Cell-essential genes in Hs 683
To identify gene hits at an FDR < 0.05, ORCS estimated FDRs for the CERES Avana dataset using customized gold-standard positive and negative sets of genes. The custom positive set included genes essential in at least 90% of cell lines in both the CERES Avana dataset (PMID:29083409) and the 10 lines included in Bertomeu et al. (PMID:29038160). The custom negative set included genes essential in zero cell lines from one of the two datasets and in <=10% of the other dataset.
Cells: Hs 683 (Glioma Cell Line)
Setup: Timecourse, 21 Days
Phenotype: cell proliferation
